Organism: Homo sapiens
Source: Harmonizome dataset Tahoe Therapeutics Tahoe 100M Perturbation Atlas
Set type: drug perturbation
Association: gene-drug perturbation associations by differential expression of gene following drug perturbation
Measurement: gene expression by RNA-seq

Increased expression (100):
EXT1, NKAIN3, HMGA2, DCBLD2, COL6A3, ITGA2, ERRFI1, NAV2, ZBTB38, ASPH, PLOD2, SLC4A7, MICAL2, ST3GAL1, CDH13, GLIS3, WWTR1, LAMC1, HDAC9, NALF1, MAP4K4, PDLIM5, NAV1, VPS13B, NHS,
HIVEP2, DOCK5, MBNL1, APP, VCL, AGO2, LHFPL2, PLEC, PPFIBP1, FER, MYO10, ACTN1, NRIP1, VMP1, SMYD3, EFNA5, KPNA4, JAG1, ARHGAP22, NOTCH2, PMEPA1, FLNB, GRB10, FBXL7, ZSWIM6,
RUNX1, RSU1, SPOCK1, SVIL, EIF4G3, DST, RASAL2, SFPQ, CDK14, STARD13, HUWE1, HIPK2, FBXL17, FAM107B, HAS2, RFX8, EXOC6B, LPP, MACF1, NABP1, ADAM19, SPIDR, PTPRG, ZNF644, UBR4,
RAPGEF2, BCAR3, VEGFC, MAGI2, PTPN12, ATXN1, TCF20, RABGEF1, ARID1A, IMMP2L, MSRB3, FLNA, TRAPPC9, SKI, KLF12, BBS9, TBC1D22A, CNTN5, STAU2, USP34, DLGAP4, C3orf52, ASAP2, NRP1, EHBP1

Decreased expression (100):
VIM, NDRG1, HSP90B1, HSPA5, FN1, SERPINE1, TIMP3, GAPDH, COL1A1, IGFBP3, COL1A2, SPARC, CADM1, IER3, TPM4, TMSB10, PABPC1, PTMA, FTL, LOX, F3, CANX, ENO1, LMAN1, MT2A,
CXCL8, HILPDA, UBC, ADM, RPS6, RPL35A, P4HB, PDIA3, ERO1A, SERPINE2, FTH1, TGFBI, NAMPT, MTDH, UBR5, PGK1, LOXL2, LDHA, CALR, MARCKS, B2M, GOLGA4, CAVIN1, RPS8, CD44,
SLC39A14, ACTG1, EIF1, PDE10A, BHLHE40, HLA-B, HSP90AA1, PSD3, S100A6, ZNF292, LOC112694756, LIMS1, PKM, P4HA1, FBN1, S100A9, P4HA2, LGALS1, FAM162A, TRAM1, BBX, GNAS, COL6A1, SLC16A1, HLA-A,
RLF, TMSB4X, CD109, TPT1, YWHAZ, VDAC1, SETD5, QKI, PDIA6, CA12, TM4SF1, SOD2, FGFR1, SEC61A1, VEGFA, SLC5A3, DSTN, RRBP1, RTN4, HSP90AB1, COL6A2, SEPTIN7, RAB2A, PPP1R15A, ANXA2

Gene list: (R)-Verapamil (hydrochloride)_HS-578T
(R)-Verapamil (hydrochloride) perturbation in HS-578T cell line (Tahoe Therapeutics)
